Set: ZM-447439
Species: Homo sapiens
Database: Enrichr library LINCS L1000 Chem Pert Consensus Sigs
Set type: genes differentially expressed after treatment with a drug or compound
Resource: https://maayanlab.cloud/sigcom-lincs/#/Download

Up-regulated or higher (245):
ACAT2 ACD ACKR3 ACP5 AIMP2 ALG5 ALOX15B AMDHD2 ANXA3 AP1M2 ARNT2 ASCC3 ATF5 ATP2A3 ATP6V1H AURKB BASP1 BATF BDH1 BDH2 BHLHE40 CA2 CASP7 CCL22 CCNA2
CCNB1 CCNB2 CCND2 CCNE1 CCNG2 CCR7 CCT5 CD40 CD70 CDA CDH5 CDK5R1 CDKN1A CDKN1B CHMP2B CHMP6 CHST2 CLEC3B COL11A1 COL16A1 COL17A1 COMP CTSC CTSK CYBRD1
CYC1 CYREN DAAM2 DHCR7 DLGAP5 DLX5 DMBT1 DNAJC12 DUSP11 EBI3 EBP EGLN3 EMX2 ENOPH1 ENPP2 ENTPD1 ETNK1 ETS2 FAH FARSA FASTKD3 FBXL12 FDFT1 FDPS FDXR
FEZ1 FGFR2 FOXA2 FSTL3 FXYD3 FZD5 GALE GCH1 GNAS GPI GPNMB GPX2 GRIA2 GSTO1 GSTT1 GSTZ1 HAX1 HIGD1A HMGCS1 HMGCS2 HOXB2 HPGD HSD17B7 HSPG2 IFI30
IFI35 IFIT1 IGF1R IMP3 INHBA INHBB INSIG1 IRF4 JADE2 KDM5C KLF4 KLK5 KLK6 KRT20 LDLR LGALS4 LIMK2 LMO3 LPCAT1 LRIG1 LRP4 LRRC32 LSS LTA LYPLA1
MAGEA6 MAGED2 MAP1S MAPK6 MAST4 MECOM MED28 MFAP4 MICALL1 MNAT1 MRPL15 MRPL4 MRPL46 MRPL57 MRPS16 MRPS28 MRPS30 MSMO1 MT1E MT1F MT1G MT1H MT1HL1 MT1X MT2A
MTCH2 MTUS1 NDUFV2 NFKBIA NIT1 NIT2 NMI NSG1 NXN OLFML2B PDCD6 PEA15 PEX2 PGF PHLDA3 PIK3C2B PKM PLEKHB1 PLIN2 PLK1 PLPP3 PMM2 POLE2 POLR3C POU2F2
PPARG PPP3CA PRAME PRDX4 PSMB8 PSMD11 PSMD8 PTGIS PTPN6 PUDP PUF60 PYCR1 QPRT RAB33A RAB38 RELB REV3L RIN2 RPS27L RRAGD RTN2 S100A4 SC5D SCD SCNN1A
SFTPB SGCB SH3TC1 SLC12A2 SLC19A2 SLC2A6 SLC39A4 SMAD6 SMC1A SNX11 SOCS1 SOX17 SPINK1 SPR SQLE ST18 STAT6 STXBP6 SUCLA2 SULT1C2 TENT4A TGDS TIMM8B TIMP1 TJP2
TMEM126B TMEM204 TNIP1 TPBG TPSAB1 TPSB2 TRAPPC2L TRIB3 TRIM29 TSKU TXNDC9 UBE2E3 UGT2B17 UPP1 UQCRFS1 VBP1 VDR VPS72 YIF1A ZMIZ1

Down-regulated or lower (245):
ABCB1, ABCC5, ADAM28, ADCY7, ADGRG6, ADH1B, AHNAK, AHSG, AKAP12, ALDH1A2, ALDH1A3, ALDH2, ALDH3A1, AMT, ANXA1, APBA2, APLP2, APOA2, APOBEC3G, ATP11B, ATP8A1, AXL, B4GALT5, BEX1, BRD2,
BSG, C3, CCL5, CCN2, CD300A, CD52, CD84, CDH2, CDH3, CDO1, CERS6, CHPT1, CLCA4, CLDN10, CLDN8, CLU, CMPK1, COBL, COL1A2, COL3A1, COL6A3, CREB3L2, CRELD2, CRISP3, CTR9,
CTSW, CX3CR1, CXADR, CXCL1, CXCL12, DDX3Y, DEGS1, DNAJB4, DPYD, DUSP5, DZIP1, ECHDC2, EEF2, EHD3, EIF1AY, EML3, EZR, F3, FABP7, FAM8A1, FBLN5, FBXO11, FCN1, FGG, FHOD3,
FN1, FOXC1, FUBP1, FYB1, GABRP, GC, GLIPR1, GNAI1, GNPTAB, GYPC, GZMA, HIPK1, HLA-DQA1, HLTF, HNRNPH1, HSPA1A, IFITM2, IFITM3, IFRD1, IL7R, KCTD12, KDM5D, KLF10, KLF6, KRT13,
KRT19, LAMB1, LCK, LGALS3, LGMN, LPAR6, LTA4H, LTBP1, LTF, LYN, LYZ, MAMLD1, MGP, MKNK2, MLF1, MMP7, MPHOSPH9, MSMB, MYBL1, NEFM, NEK9, NELL2, NHERF1, NME3, NMT2,
NMU, NR2F1, NR2F2, NRP1, NT5C2, OAT, OLFM1, OLR1, OPN3, ORM1, OSMR, PABPC4, PACSIN3, PADI2, PDE4B, PDP1, PDZK1, PDZK1IP1, PECR, PID1, PITX1, PLA2G15, PLAAT4, PLAC8, POLR2L,
PPM1B, PPP1R15A, PRKACB, PRKAR2B, PRKCB, PROM1, PTN, PTP4A2, RARRES1, RASGRP1, RBP1, RFC2, RGS4, RIOK3, RNF11, ROGDI, RPL36, RPS4Y1, RRM2, RSRP1, RTN3, S100A7, S100A8, S100A9, SAR1A,
SAT1, SECTM1, SELENOP, SERPINA3, SERPINB1, SERPINB3, SERPINB9, SERPINE2, SERPINF1, SFRP1, SLC16A4, SLC1A1, SLC25A37, SLC35D1, SLC3A1, SLC5A6, SLC6A14, SMURF2, SNAP25, SNX1, SORBS2, SPAG16, SPINK2, SPRR3, SRC,
SRGN, SRSF11, SSR3, SSX2IP, STAT1, STEAP3, STMN2, SYNE1, SYNE2, SYNJ1, TACSTD2, TBC1D4, TBC1D8, TCAF1, TCF7, TF, TFPI2, TGFA, TGM2, TLK2, TM4SF1, TMEM123, TMEM158, TMEM255A, TNFRSF11B,
TPM2, TRA2A, TRIB2, TSPAN13, TSPYL5, TUBA1A, UBE2G2, UPF2, USP47, USP9Y, VAMP3, VAV3, VCL, WWTR1, YME1L1, YPEL5, ZCCHC8, ZNF264, ZNF331, ZNF91
